Gene set: Pasireotide (acetate)_RKO
Species: Homo sapiens
Database: Harmonizome dataset Tahoe Therapeutics Tahoe 100M Perturbation Atlas
Description: Pasireotide (acetate) perturbation in RKO cell line (Tahoe Therapeutics)
Set type: drug perturbation
Association: gene-drug perturbation associations by differential expression of gene following drug perturbation
Measurement: gene expression by RNA-seq

Increased expression (100):
EEF1A1 SERPINE1 RPL3 MCL1 RPS6 MYH9 PPP1R15A AKAP12 ETS1 EEF1G CORO1C SPTAN1 ASAP1 AHNAK JMJD1C DNAJC5 PHC2 NPM1 UBR5 HIVEP2 NAV2 UAP1 EIF4B HSPA9 PSME4
IGF2BP2 CAPRIN2 HNRNPU SAMD4A HSP90AB1 GOLGA4 HNRNPA2B1 IMMP2L OGA EIF3A RPL14 GLRX DGKI TPM3 YBX1 SFPQ SHANK1 BRD2 SON KTN1 MCTP1 PBX3 ANO6 UBC ASPH
SGMS2 SETX SND1 CKAP5 VMP1 GSE1 MKI67 GOLGB1 HSPA8 DYNC1H1 USP9X RPL8 PALM2AKAP2 VPS13B CTNNA1 PTPN1 APLP2 TOP2B JUN GPATCH2L ZBTB38 EIF4G1 DST PABPC1 RUNX1
FUBP3 TMF1 CRIM1 ECPAS SRRM2 PRELID2 RPS2 NCKAP1 AGAP1 TAC4 CDC42BPA PPFIBP1 G0S2 GIGYF2 SEC16A ASAP2 GBE1 NUDC CRYBG3 GLS2 ITGB1 EPRS1 EMP1 ANKRD17 SMTN

Decreased expression (100):
- DLC1 (DLC1 Rho GTPase activating protein)
- ZNF438 (zinc finger protein 438)
- HSPA5 (heat shock protein family A (Hsp70) member 5)
- SEMA3A (semaphorin 3A)
- ADAMTS6 (ADAM metallopeptidase with thrombospondin type 1 motif 6)
- RPS24 (ribosomal protein S24)
- RPL30 (ribosomal protein L30)
- TTR (transthyretin)
- GAPDH (glyceraldehyde-3-phosphate dehydrogenase)
- FRMD4A (FERM domain containing 4A)
- BNC2 (basonuclin zinc finger protein 2)
- RBPJ (recombination signal binding protein for immunoglobulin kappa J region)
- NAP1L1 (nucleosome assembly protein 1 like 1)
- TPT1 (tumor protein, translationally-controlled 1)
- PTMA (prothymosin alpha)
- MTAP (methylthioadenosine phosphorylase)
- HMGA2 (high mobility group AT-hook 2)
- ACTG1 (actin gamma 1)
- LPP (LIM domain containing preferred translocation partner in lipoma)
- RAD21 (RAD21 cohesin complex component)
- RPLP0 (ribosomal protein lateral stalk subunit P0)
- RIGI (RNA sensor RIG-I)
- IFI16 (interferon gamma inducible protein 16)
- SSR3 (signal sequence receptor subunit 3)
- TUBB4B (tubulin beta 4B class IVb)
- SCD (stearoyl-CoA desaturase)
- NAV3 (neuron navigator 3)
- ZBTB20 (zinc finger and BTB domain containing 20)
- LDHA (lactate dehydrogenase A)
- TPM4 (tropomyosin 4)
- RPL9 (ribosomal protein L9)
- RPLP1 (ribosomal protein lateral stalk subunit P1)
- KPNB1 (karyopherin subunit beta 1)
- EIF1 (eukaryotic translation initiation factor 1)
- MMAB (metabolism of cobalamin associated B)
- NABP1 (nucleic acid binding protein 1)
- SAMD12 (sterile alpha motif domain containing 12)
- BZW1 (basic leucine zipper and W2 domains 1)
- HSPD1 (heat shock protein family D (Hsp60) member 1)
- HSP90AA1 (heat shock protein 90 alpha family class A member 1)
- PGK1 (phosphoglycerate kinase 1)
- DIAPH3 (diaphanous related formin 3)
- RAB7A (RAB7A, member RAS oncogene family)
- SUPT3H (SPT3 homolog, SAGA and STAGA complex component)
- CALD1 (caldesmon 1)
- RPL35A (ribosomal protein L35a)
- VDAC1 (voltage dependent anion channel 1)
- RPS25 (ribosomal protein S25)
- ERO1A (endoplasmic reticulum oxidoreductase 1 alpha)
- TUBA1C (tubulin alpha 1c)
- RPS3 (ribosomal protein S3)
- RAB3IP (RAB3A interacting protein)
- C2CD2 (C2 calcium dependent domain containing 2)
- RPL31 (ribosomal protein L31)
- TUBA1B (tubulin alpha 1b)
- HERC4 (HECT and RLD domain containing E3 ubiquitin protein ligase 4)
- FHIT (fragile histidine triad diadenosine triphosphatase)
- RPS20 (ribosomal protein S20)
- TM4SF1 (transmembrane 4 L six family member 1)
- ARL6IP1 (ARL6 interacting reticulophagy regulator 1)
- MT2A (metallothionein 2A)
- ARF1 (ARF GTPase 1)
- GNAS (GNAS complex locus)
- ARPC2 (actin related protein 2/3 complex subunit 2)
- SLC25A5 (solute carrier family 25 member 5)
- CD44 (CD44 molecule (IN blood group))
- ATP5F1B (ATP synthase F1 subunit beta)
- SLC25A36 (solute carrier family 25 member 36)
- RPL13A (ribosomal protein L13a)
- TCF12 (transcription factor 12)
- FTL (ferritin light chain)
- IARS1 (isoleucyl-tRNA synthetase 1)
- WDR45B (WD repeat domain 45B)
- TRIO (trio Rho guanine nucleotide exchange factor)
- TAS2R14 (taste 2 receptor member 14)
- PCNX4 (pecanex 4)
- BIRC3 (baculoviral IAP repeat containing 3)
- SLC20A2 (solute carrier family 20 member 2)
- RPL38 (ribosomal protein L38)
- EIF3E (eukaryotic translation initiation factor 3 subunit E)
- CALM1 (calmodulin 1)
- HMGA1 (high mobility group AT-hook 1)
- TUBB (tubulin beta class I)
- GNB1 (G protein subunit beta 1)
- RAB14 (RAB14, member RAS oncogene family)
- PPP1CC (protein phosphatase 1 catalytic subunit gamma)
- USP3 (ubiquitin specific peptidase 3)
- CANX (calnexin)
- PLEKHB2 (pleckstrin homology domain containing B2)
- KRR1 (KRR1 small subunit processome component)
- HLA-C (major histocompatibility complex, class I, C)
- SP100 (SP100 nuclear body protein)
- HLA-B (major histocompatibility complex, class I, B)
- TMEM123 (transmembrane protein 123)
- CAPZA1 (capping actin protein of muscle Z-line subunit alpha 1)
- RPL15 (ribosomal protein L15)
- CDK6 (cyclin dependent kinase 6)
- DNAJA1 (DnaJ heat shock protein family (Hsp40) member A1)
- ACACA (acetyl-CoA carboxylase alpha)
- CALR (calreticulin)
